Set: Simvastatin-15 mg/kg in Corn Oil-Rat-Liver-3d
Species: Rattus norvegicus
Database: Enrichr library DrugMatrix
Set type: genes differentially expressed in rat or human cells and tissues after a compound
Resource: https://ntp.niehs.nih.gov/drugmatrix/

Up-regulated or higher (293):
Aanat, Abcb11, Abtb2, Acaa1b, Acadl, Acat1, Ace, Acox1, Acox2, Acsl1, Acsl4, Acvrl1, Adam10, Adh4, Adora1, Adra1b, Adra1d, Adra2b, Aipl1, Ak3, Akr1a1, Amfr, Anapc2, Ang, Ankrd54,
Ap2b1, Apoa1, Apoa2, Apoc1, Arf5, Arg1, Arhgap8, Arhgef7, Arl1, Asgr2, Asic3, Atp5f1c, Atp5mc1, Atp5mc2, Atp5mc3, Atp5pb, Atp5po, Atp7b, B3gnt7, Banf1, Bola1, Bri3, C13h1orf115, C1qbp, C3,
C8b, C9, C9h2orf69, Ca3, Capn9, Cavin3, Cckar, Ccng1, Ccr5, Cdo1, Ceacam9, Ces1c, Cfi, Chac1, Chrna1, Chst10, Cisd1, Cldn3, Cops2, Cp, Cpb2, Cpt1a, Cstb, Ctsl, Cycs,
Cyp1a1, Cyp2e1, Cyp3a18, Cyp51, Ddx24, Decr1, Dhrs1, Dhrs7, Dnase1l3, Uox, Dpys, Dus1l, Ebp, Eef1b2, Eif2s1, Eif2s2, Eif4a1, Eif4ebp1, Enpp2, Ephx1, Fabp1, Fabp7, Fetub, Fgb, Fhl2,
Fth1, G0s2, Gc, Gdf15, Gfra3, Ghdc, Gne, Gnmt, Gpha2, Gpr176, Grem1, Grm7, Gsta2, Gstm1, Hacl1, Hadhb, Hal, Hao2, Herpud1, Hgs, Hmgn1, Hrg, Hsd17b2, HSD3B, Hspb3,
Iah1, Ibsp, Id3, Idi1, Il10ra, Isca2, Jtb, Kat2b, Katnbl1, Kcna2, Kcnn4, Pnp, Kmt2b, Kti12, Lage3, Leng9, Lgals8, LOC679725, Ltn1, Map2k5, Mapk14, Marf1, Mat1a, Mcpt1, Mgat3,
Mgmt, Mgst1, Micu2, Mobp, Mrpl17, Mrps5, Msmo1, Mst1, Mvk, Myo9a, Naxe, Ncl-ps1, Ncoa3, Ndufa10l1, Ndufa5, Ndufb8, Nit1, Nme2, Npy1r, Nr1h4, Nradd, Nsa2, Ntaq1, Olr1, Or7a38e,
Orm1, Osgin1, P2rx2, Pabir1, Pacsin3, Pbld1, Pebp1, Peli1, Perp, Pfkfb1, Pgap6, Pirb, Plrg1, Pnck, Pnpla2, Pold4, Polr2i, Pom121, Pon1, Ppm1f, Prdx2, Prkd3, Prpsap2, Psma4, Psma5,
Psmb2, Psmb3, Psmc1, Psmc2, Psmc4, Psmd9, Psme1, Ptgis, Pth2r, Ptpn7, Puf60, Pxmp2, Pxmp4, Rai14, Rarres2, Rbm25l1, Rbms3, Rcl1, Rdh11, RGD1565889, Rnls, Rpl10, Rpl10a, Rpl18, Rpl6,
Rps11, Rps15, Rps17, Rps19, Rps3a, Rps6, Rraga, Rrp7a, S100b, Sars1, Sc5d, Sdc2, Selenbp1, Selp, Sephs2, Serf2, Serpina3m, Serpind1, Serpini2, Sh2b1, Shmt2, Slc17a5, Slc22a12, Slc22a7, Slc3a1,
Slc7a12, Slpi, Slurp1, Smad5, Smim7, Snw1, Sparc, Spcs3, Spon2, Spp2, Srrm2, Sstr2, Stat3, Stmn1, Stmp1, Stx1b, Sult1b1, Sycn, Syt11, Tacr1, Thpol1, Timm8a1, Tln2, Tmem126a, Tmem14c,
Tmt1a, Tnf, Tnfrsf11b, Tpsb2, Trap1, Trnt1, Txn1, Ube2b, Ube2f, Use1, Vamp4, Vdr, Vom2r40, Vps33b, Vps51, Ywhag, Zfp280d, Zp3

Down-regulated or lower (307):
Abat, Abcc6, Acaa2, Acadm, Acly, Acp2, Acta2, Acy1, Adh1c, Adipor2, Adtrp, Agpat2, Agxt2, Ahcy, Aif1, Akap4, Akr1c14, Akr1d1, Aldh16a1, Aldh3a2, Aldh6a1, Ankrd13c, Apcs, Apoa5, Apoe,
Arap1, Arhgef19, Asgr1, Tat, Atf3, Atp1b1, Atp6v0b, Avpr1a, Baat, Babam2, Bach1, Bkgd, Btg2, C1qa, C1qb, C1qc, C2, C4bpb, Carhsp1, Ccl6, Cd14, Cd74, Cdc50a, Cebpa, Cept1,
Ces1e, Cfl1, Chchd3, Chka, Clec4f, Clpx, Cmpk1, Col18a1, Comt, Cops6, Cops9, Copz1, Copz2, Cox5a, Cpeb4, Cpn1, Creld2, Crem, Csde1, Csrp1, Cth, Ctsc, Cxcl12, Cyp1a2, Cyp2a2,
Cyp2c11, Cyp2c22, Cyp4f6, Cyp7a1, Dab2ip, Dctn5, Dcxr, Ddc, Dgat2, Diaph1, Ei24, Erlin1, Etfb, Ethe1, Exosc4, F10, Fads1, Fads2, Fah, Fam111a, Fam120a, Fasn, Fbxw5, Fcgrt, Fcna,
Fkbp11, Fmo3, Fmo5, Foxa2, Ftcd, G6pc1, Gadd45a, Gamt, Gbe1, Gchfr, Gck, Gckr, Gclc, Gclm, Glod5, Glul, Gsta3, Gstt3, Gucy1b2, Hebp1, Helz2, Hhex, Hnrnpm, Hp, Hsd17b6,
Hspa5, Hspa8, Hspe1, Icam1, Ier2, Igfbp3, Insig2, Irf2bpl, Itih4, Itpa, Kank1, Kynu, Lamtor2, Lamtor4, Lcat, Ldha, Ldhal1, Lhpp, Lipc, LOC100125365, LOC100910973, LOC120101643, LOC302085, Lypla2, Macrod1,
Mag, Maob, Mbl1, Mdh2, Mfsd2a, Mgat4b, Micos10, Mpc1, Mpnd, Mpp1, Mpst, Mrpl15, Mrpl27, Mrpl50, Mtfp1, Mxd4, Myh9, Ncln, Ndufa3, Ndufb10, Ndufb5, Nfe2l2, Nfib, Nipsnap3a, Nlgn2,
Nr1h3, Nr1i2, Nsdhl, Nupr1, Oas1k, Ostf1, Otc, P2ry2, Pah, Papss2, Pck1, Pdia3, Pdia4, Pdia5, Pdk4, Pecr, Pgam1, Pgrmc1, Phb2, Phlda3, Pigr, Pkig, Pklr, Plaat3, Pld2,
Plg, Plk2, Plpp3, Pnrc1, Pon2, Popdc2, Ppa1, Prdx1, Prelid1, Prodh1, Prodh2, Prph, Psma2, Psmb4, Psmb7, Psmg1, Rack1, Rad23b, Raly, Rbis, Rbp1, Rcbtb2, Reln, Retsat, RGD1564906,
RGD1565157, Rida, Rnase4, Rnf19a, Rpl12, Rpl23, Rpl39, Rps20, Rpsa, Sar1b, Sdf2l1, Sdhb, Sds, Sec11c, Secisbp2l, Selenof, Selenop, Selenow, Serp1, Serpina10, Serpina3c, Serping1, Sert1, Sigmar1, Slc10a1,
Slc22a1, Slc22a18, Slc25a25, Slc25a30, Slc39a8, Slc6a13, Smpd1, Snrnp25, Snx3, Sod1, Sptbn1, Srd5a1, Srsf5, Ssr2, Stac3, Stard10, Stt3b, Sult1a1, Sult1e1, Sult2a1, Sumo3, Swi5, Tagln2, Tars1, Tent2,
Tfrc, Timm10, Tmed7, Tmed9, Tmem135, Tmem150a, Tmem176a, Tmem205, Tmem256, Tnfrsf9, Tpt1, Trak1, Tsc22d1, Tsku, Tspan31, Tubb4b, Tyrobp, Ubl3, Ugt2b15, Upb1, Uqcrc2, Uqcrh, Uxt, Vdac3, Vegfa,
Vtn, Wbp2, Xylb, Ybx3, Zfp36, Zfp36l1, Znrf1
